Organism: Homo sapiens
Source: CM4AI KOLF21J CRISPRi Gene Perturbation Atlas, Harmonizome

Up-regulated genes (219):
ADAMTSL4 ADGRE1 AIM2 ALAD AMER3 ANGPTL3 ANKRD63 ARHGAP15 ARSF ASB15 ASCC1 ATOH8 ATP6V1G3 AVPR1B BAHCC1 BCAS1 BDKRB2 BIN2 BLCAP C19orf73 C20orf144 C22orf31 CALHM1 CAPS CASQ1
CATIP CBLIF CCER2 CD19 CD28 CEACAM16 CFAP184 CFAP276 CFH CGB7 CHRDL2 CHTF8 CIITA CLCF1 CLEC9A CLRN1 CMPK2 CMTM2 CNTN6 COG8 COL20A1 COLEC10 CPSF4L CTAG2 CTSE
CXCR5 CYP27B1 CYP2U1 CYP4B1 DAW1 DAZAP1 DNAAF1 DOCK11 DSG3 EEIG1 EFCC1 EIF4E3 ELOA2 ENTREP3 ERVFRD-1 ERVW-1 EXOC3L1 FAM240C FAM47E FAM90A1 FDFT1 FIMP1 FOXD1 FOXS1 FRMD7
FXYD3 FZD4 GAD1 GALNTL5 GC GGTA1 GJB6 GNG13 GOLGA6A GOLGA6L2 GP1BB GREM2 GSTA1 GTF2H1 GTPBP10 GZMM H2AC1 H2AC6 HAVCR1 HBA2 HBM HDGFL2 HTR3C ICAM4 IDI2
IGIP IL16 IL17B ISL2 KCNJ16 KLRK1 KRR1 KRTAP13-4 LAIR1 LHX5 LOC128125816 LRRC24 LRRC52 LYL1 LYPD5 MEIG1 MESP1 MESP2 MMP12 MMP13 MMP21 MROH8 MRPS21 MT1A MTPAP
MUC20 NBPF1 NCF1 NDUFS2 NGF NHLH2 NKAPL NMBR NOS1AP NOS3 NPIPA7 NPPA NUGGC NXNL1 OLIG3 OR11G2 OXT P3R3URF PAF1 PARP10 PCDHA3 PCDHGA9 PLGLB2 PLOD3 POU3F2
PPP1R3A PRDM12 PRDM7 PRDM9 PRKCE PRRT1B RAD54B RADX RBM5 RELN REN RNASEH1 RSL24D1 RSPH4A RUMY4 S100A14 SAG SCGB2A1 SCN4B SCRN2 SEC24D SELL SELPLG SERPINA10 SH3BP1
SIGLEC16 SIM1 SIM2 SLC12A7 SLC22A10 SLC22A11 SLC22A6 SLC22A9 SLC25A52 SLC2A7 SLC39A5 SLC6A4 SMIM5 SNTN SPDYE9 SPEGNB SRSF11 STING1 STN1 SULT4A1 TBX15 TEX53 TFAP2A TGM7 TLR6
TMEM89 TMIE TMIGD1 TNFRSF13B TNNI1 TNRC18 TPCN1 TSPYL6 TUBA3D TXNDC15 UBAP1 UBE2L5 UBQLNL UBXN10 VPS36 VTN XKR6 ZAN ZAP70

Silenced gene: DLX1
